Organism: Homo sapiens
Source: ChEA3 benchmark signatures
Content: genes that go up after a single transcription factor is knocked out, knocked down or overexpressed (GEO study)

Genes (328):
NIP7, ASXL2, HOMER1, SLC19A2, CCDC59, NDUFAF7, OSR2, UST, CCDC88C, SULT1E1, WDR43, METTL2B, SIRT1, BBS7, EYA4, TAF1A, CCDC47, LUC7L2, HIRA, KCNJ2, SAT1, GEM, ARID5B, RBBP6, SF3A1,
PDZD8, CENPT, PELI1, KIN, VLDLR, CSTF3, HDAC2, RDH14, MSL2, HHEX, NHLRC2, PUS7, CHUK, SNX4, HMGCS1, LMNB1, RPGRIP1L, TBC1D31, SLFN12, KIZ, NR2F2, ZNF510, SOX17, MARCKSL1, TRPS1,
TGIF1, SMARCD1, ZFP36L1, CCNJ, PAXIP1, PRPF38B, DNAJC2, JADE3, MIPEP, BAZ1A, RPGR, TASP1, ANKEF1, PLCB4, RCBTB1, MCMBP, MYC, TRAPPC13, ZFP69B, SYDE1, PITX2, SOBP, DAZAP1, GAGE8, PSMD11,
RCOR3, BAMBI, RRS1, PMS1, EZH2, GTF2H4, IFT74, CPOX, SAFB2, MIS18BP1, TUBGCP3, TFB2M, XAB2, OLR1, SRSF4, CCDC86, DACT1, ZNF280D, FOSL1, RPIA, CITED2, SLK, PROSER1, KCTD3, ARHGDIA,
YOD1, RAB33B, IRF2, PPRC1, DNA2, NUAK2, NUAK1, HK2, POLH, BNIP2, FKBP1B, TERF2, SLC18A2, EPPK1, USP24, INPP5A, DNAAF2, LARP6, PFKFB3, NDC80, RCBTB2, TRMT11, ANKRD10, MEX3D, JUND,
RPRD2, HMGA1, UTP25, PPDPF, AP1AR, PIBF1, TNFSF9, CDK8, RPAP3, NBN, HOXC6, MAZ, FAT4, SYNE2, EFNB2, ZSCAN16, DUSP10, CHML, NRBF2, ZNF580, YEATS4, NELFA, MTHFD2L, INSIG1, GPN3,
ZNF165, GREM1, MTF2, RHOBTB1, DUSP7, CNOT3, CBLL1, DDX52, RAB5C, PLK2, DUSP14, TRAF4, BCAR3, THUMPD2, CILK1, RALA, TLN1, SAV1, TWIST1, SAC3D1, ANKH, DCAF16, HSF2, KPNA4, ISL1,
GPATCH2, FXN, MRPL2, SINHCAF, ADGRE2, SACM1L, POLD3, PLS1, FYN, INTS6, VPS37B, PGAP6, TBCCD1, SNHG3, SF1, MRPL19, GCH1, CLPX, CLP1, MID1IP1, TRMT1L, SDAD1, ALPP, GATM, MSANTD2,
MAFF, BTG1, EPHA7, PEX5, SMN2, C10orf95-AS1, UBE2S, RAB29, HSPBAP1, GRAMD2B, MEPCE, NPM3, AGO2, ZFYVE16, BDNF, ENOX1, ZNF574, FAM120C, IL11, CBX4, PCF11, SLC27A2, TTI1, RCC1, JRKL,
EYA3, PPM1H, ERF, NELL2, ACSL4, REV3L, SF3A2, DKK1, NUDT6, TPM4, YWHAE, NBEA, LYN, EFR3A, MEX3C, AUH, FBXO46, IK, NFKBIA, PRCC, KLHL4, LGR5, HAUS6, ACTR5, PXN,
ZBTB10, PTPRR, QTRT2, CEP83, TAF5, MRS2, PRR16, GPNMB, TMA16, PLAGL2, STXBP3, SF3B4, STK38L, GNAI1, SLC67A2, FIP1L1, RP2, INHBC, PTPN13, KLF5, SOX9, SMG1, SNAPC1, RHOB, TENT4A,
PPP1R10, NR4A2, OTUD3, TMEM39B, CSNK2A2, MBIP, FAM53C, ZBTB18, HECA, GNL2, ZNF652, LIN37, LZTFL1, SOCS6, AUTS2, SACS, MAP4K3, ITGA4, WSB2, ACTR3B, SH3YL1, FRAT2, MCM9, RGCC, RAC3,
SMAD7, IREB2, KIF23, POLR1G, NEDD9, E2F8, METTL4, TVP23B, DENND10, RRP15, ATG2B, ARAP2, SPRY2, RNF19B, HERC5, TBC1D15, ZNF23, TFAP2A, RSBN1, FKBP10, INPP4B, PIP5K1A, CAPN15, MARCKS, ZNF273,
ZNF107, RNF146, MICAL3

Experiment: HSF1 KD HUMAN GSE3697 CREEDSID GENE 779 UP
